Gene set: CGS 35066
Species: Homo sapiens
Database: Harmonizome dataset DeepCoverMOA Drug Mechanisms of Action
Link: https://pubchem.ncbi.nlm.nih.gov/compound/9863167
Set type: drug perturbation
Association: gene-small molecule associations by differential expression of gene following small molecule perturbation
Measurement: protein expression by mass spectrometry

High expression (100):
- ZMYND19 (zinc finger MYND-type containing 19)
- H3C1 (H3 clustered histone 1)
- NDFIP2 (Nedd4 family interacting protein 2)
- ANKRD10 (ankyrin repeat domain 10)
- KIAA1210 (KIAA1210)
- LEPROTL1 (leptin receptor overlapping transcript like 1)
- LMO4 (LIM domain only 4)
- ANKRD12 (ankyrin repeat domain 12)
- BTBD3 (BTB domain containing 3)
- USP48 (ubiquitin specific peptidase 48)
- TMPPE (transmembrane protein with metallophosphoesterase domain)
- TUBAL3 (tubulin alpha like 3)
- IL6ST (interleukin 6 cytokine family signal transducer)
- FBXO34 (F-box protein 34)
- RCHY1 (ring finger and CHY zinc finger domain containing 1)
- SMIM19 (small integral membrane protein 19)
- CLTA (clathrin light chain A)
- DNAH6 (dynein axonemal heavy chain 6)
- SGMS1 (sphingomyelin synthase 1)
- FGFBP1 (fibroblast growth factor binding protein 1)
- CEP72 (centrosomal protein 72)
- ALDH1A1 (aldehyde dehydrogenase 1 family member A1)
- CDC45 (cell division cycle 45)
- MIB2 (MIB E3 ubiquitin protein ligase 2)
- GCAT (glycine C-acetyltransferase)
- MYH4 (myosin heavy chain 4)
- ZNF100 (zinc finger protein 100)
- FGG (fibrinogen gamma chain)
- FBXO42 (F-box protein 42)
- KDSR (3-ketodihydrosphingosine reductase)
- PTPRB (protein tyrosine phosphatase receptor type B)
- PDGFC (platelet derived growth factor C)
- TMEM64 (transmembrane protein 64)
- ECE1 (endothelin converting enzyme 1)
- PLEKHH2 (pleckstrin homology, MyTH4 and FERM domain containing H2)
- PMS2 (PMS1 homolog 2, mismatch repair system component)
- RHOD (ras homolog family member D)
- F3 (coagulation factor III, tissue factor)
- ZNF146 (zinc finger protein 146)
- VSIR (V-set immunoregulatory receptor)
- EPHA5 (EPH receptor A5)
- PKHD1L1 (PKHD1 like 1)
- ZNF729 (zinc finger protein 729)
- ODF2L (outer dense fiber of sperm tails 2 like)
- BICRA (BRD4 interacting chromatin remodeling complex associated protein)
- PPM1L (protein phosphatase, Mg2+/Mn2+ dependent 1L)
- ZNF587 (zinc finger protein 587)
- DAAM1 (dishevelled associated activator of morphogenesis 1)
- LMX1B (LIM homeobox transcription factor 1 beta)
- TMEM106C (transmembrane protein 106C)
- CBX6 (chromobox 6)
- ENTPD4 (ectonucleoside triphosphate diphosphohydrolase 4)
- ZNF335 (zinc finger protein 335)
- HYCC2 (hyccin PI4KA lipid kinase complex subunit 2)
- LTN1 (listerin E3 ubiquitin protein ligase 1)
- KDELR2 (KDEL endoplasmic reticulum protein retention receptor 2)
- RABGGTB (Rab geranylgeranyltransferase subunit beta)
- MT-CO1 (mitochondrially encoded cytochrome c oxidase I)
- SPAG17 (sperm associated antigen 17)
- HCFC2 (host cell factor C2)
- NCAPH2 (non-SMC condensin II complex subunit H2)
- GSTO2 (glutathione S-transferase omega 2)
- EEF1A1 (eukaryotic translation elongation factor 1 alpha 1)
- UGCG (UDP-glucose ceramide glucosyltransferase)
- KCTD6 (potassium channel tetramerization domain containing 6)
- AP1S1 (adaptor related protein complex 1 subunit sigma 1)
- RPS29 (ribosomal protein S29)
- PTRHD1 (peptidyl-tRNA hydrolase domain containing 1)
- IFFO2 (intermediate filament family orphan 2)
- CCNA1 (cyclin A1)
- TBC1D14 (TBC1 domain family member 14)
- KMT5B (lysine methyltransferase 5B)
- ZNF675 (zinc finger protein 675)
- RTN3 (reticulon 3)
- ZNF827 (zinc finger protein 827)
- DMWD (DM1 locus, WD repeat containing)
- MAPKBP1 (mitogen-activated protein kinase binding protein 1)
- RFXAP (regulatory factor X associated protein)
- NFYA (nuclear transcription factor Y subunit alpha)
- ZNF561 (zinc finger protein 561)
- ZNF799 (zinc finger protein 799)
- TMEM222 (transmembrane protein 222)
- TMEM51 (transmembrane protein 51)
- IGFN1 (immunoglobulin like and fibronectin type III domain containing 1)
- ZNF57 (zinc finger protein 57)
- PIGU (phosphatidylinositol glycan anchor biosynthesis class U)
- PHLPP2 (PH domain and leucine rich repeat protein phosphatase 2)
- UTP14C (UTP14C small subunit processome component)
- BBS9 (Bardet-Biedl syndrome 9)
- FHL2 (four and a half LIM domains 2)
- ADCK1 (aarF domain containing kinase 1)
- PPP1R15B (protein phosphatase 1 regulatory subunit 15B)
- KLHDC3 (kelch domain containing 3)
- CCN1 (cellular communication network factor 1)
- CCDC112 (coiled-coil domain containing 112)
- MBD4 (methyl-CpG binding domain 4, DNA glycosylase)
- PLK4 (polo like kinase 4)
- SNRK (SNF related kinase)
- CREBZF (CREB/ATF bZIP transcription factor)
- FAT2 (FAT atypical cadherin 2)

Low expression (98):
B2M, YPEL5, ZNF362, CCDC57, ALDH1L2, TMEM179B, TANC2, SHANK3, CRCP, ZSCAN26, MARCHF7, ZNF428, MYH13, COPRS, MYO7B, SLC38A12, PARPBP, BLOC1S3, PFKFB1, LRRK1, VAV1, MFAP3L, TTLL4, MEGF8, B4GALNT1,
DHRS2, SGK3, SLC35F2, PCMTD1, PTPDC1, BSDC1, CDS2, C4orf33, CFAP410, ADGRG6, CD58, VASN, ADM, LANCL3, RETREG1, GTF2A1, NUDT18, FAT3, ANKRD36C, IFI30, NRBF2, COQ9, SNX33, NAA38, CFAP58,
FRK, BRD8, ARHGEF4, GALNT6, PTMA, CMC1, FGB, CCDC102A, FAM177A1, KIF13A, ZNF552, ZNF839, RASSF2, IRGQ, KLHL22, TMEM231, FGFR1OP2, RNF126, CNST, PFKFB4, SLC29A2, NFIB, GLRX5, ANKRD13C, ETAA1,
TPM1, AMOT, PTMS, NECTIN1, ERC2, DEDD, ZNF564, WIPI2, RAD52, TTC1, ZNF160, RBMXL2, MXRA7, PPP1R2B, SLC19A2, EIF4EBP2, TCEAL8, ANKRD22, ARL2BP, IGFBP2, ABRACL, FBRS, COX6B1
